# Genes Up-Regulated Upon ZFP mHtt Repressor Treatment In R6/2 Astrocytes PMID31619545

Organism: Mus musculus
Source: Enrichr library HDSigDB Mouse 2021
Set type: gene signatures collected for Huntington's disease research
Resource: https://www.hdinhd.org/

Genes (168):
Abcb7, Actr10, Aff4, Ahctf1, Akap8, Anapc1, Ankrd46, Ap3s2, Arhgap26, Arl1, Arl6, Arl6ip1, Atp6v0a1, Atp8a1, Atrn, Bbs4, Birc6, Bpnt2, C1galt1c1, Cab39, Capn7, Cdc42bpb, Chm, Clcc1, Clcn4,
Cmtr1, Cntn1, Coa3, Commd4, Cope, Cpsf2, Csde1, Csnk2a1, Dcaf5, Dctn3, Ddost, Ddx46, Ddx5, Dlat, Dnajc10, Elapor2, Emc10, Ensa, Ep300, Ext2, Fbxo25, Fem1b, Fnbp4, Gaa, Gap43,
Gdpd1, Glg1, Gna11, Gnptg, Gpm6a, Gtf2a1, H2az1, Hbp1, Hdac1, Hdac2, Hdgfl3, Hectd1, Herc1, Herc2, Hmg20a, Hsp90aa1, Impa1, Ints4, Ip6k1, Ipo11, Ipo9, Itfg1, Jak1, Kdm5a, Kifap3,
Klhl22, Klhl7, Lonrf2, Lrpap1, Marchf6, Marf1, Matr3, Mbip, Mettl4, Mmab, Mpi, Mrpl10, Mtdh, Mycbp2, Nae1, Ndfip1, Necap1, Nicn1, Nmt1, Nol7, Nr2c2, Nudcd3, Nudt21, Opa3, Oscp1,
Otub1, Pafah1b1, Park7, Pcdhgb1, Phf2, Phf20, Pik3c3, Pkia, Ppme1, Ppp2r1a, Psmb1, Psmd2, Qrich1, Rab22a, Rabgap1l, Ralgapb, Ran, Rex1bd, Rnf14, Rnf220, Rps3, Rtcb, Rtl8a, Sap18, Sec23a,
Slc22a17, Slc25a12, Slc30a10, Snrnp200, Snrpb, Son, Spcs2, Sqstm1, Srpk2, Ssrp1, Stk24, Stk25, Stt3a, Tasor2, Thrap3, Tmem106b, Tmem126b, Tnks2, Tpp2, Trim23, Trim28, Trim35, Trip12, Tspan3, Ube2j1,
Ufl1, Usp24, Usp7, Vps11, Vps33a, Vps4a, Wdr48, Wdr7, Wdr82, Xiap, Xpo6, Zcchc7, Zdhhc17, Zfr, Zmym4, Znrd2, Zwint, Zyg11b

Study: PMID:31619545
